Gene list: NR2C1 knockdown 96h PC3
Species: Homo sapiens
Database: Enrichr library L1000 Kinase and GPCR Perturbations
Set type: genes differentially expressed after knockdown, knockout, mutation or overexpression of the named gene
Resource: https://clue.io/

Up-regulated or higher (300):
ACHE, ACVRL1, ADAMTS12, ADAMTS13, ADAMTS2, ADD1, ADGRD2, ADM2, AFF2, ALG12, ALG3, ALPG, ALX3, ALX4, ANKEF1, ANO2, APBA1, APBA3, ARFGEF2, ARHGEF15, ASAP2, ASCL2, ASXL1, ATOSB, ATP2B3,
ATP5F1B, ATP6V0A2, AVP, AVPR1B, BAIAP2L2, BEST1, BMP1, BPNT1, BTNL2, C11orf24, C14ORF56, C22orf31, CA5A, CACNA1S, CAPN5, CBFA2T2, CCDC85C, CCKAR, CCNK, CCR4, CCT8L2, CCZ1, CDKN2A-AS1, CDON, CDX1,
CEACAM3, CELF3, CHRNA4, CHRNB3, CHRNB4, CHRNG, CHST5, CLCN5, CLCN7, CLN6, CMPK1, CNGB1, COL5A3, CRACDL, CREB3L1, CRHR1, CRYBG2, CWC25, CYP2R1, DOC2B, DOT1L, DPY19L1P1, DRD2, DRD4, DRICH1,
DUSP21, DYRK1A, E2F2, EDEM2, EFCC1, EIF2S2, ENTPD7, EXTL1, FAM215A, FBXO22, FBXO4, FBXW10B, FGF18, FGFR4, FLJ20712, FOXE3, FZD9, GABRQ, GALR3, GAS8-AS1, GDPD2, GGTLC2, GJA3, GJA9, GJC2,
GLP2R, GLRA1, GNAT1, GP9, GPR12, GPR21, GPR31, GRIN1, GRK1, GSK3A, GSTK1, GUCY2F, GYPA, GYPB, H2AC4, H2BC3, HCN4, HCRT, HDLBP, HESX1, HLA-DOA, HNF4A, HOXA6, HRH3, HTR1F,
HTR4, ICOSLG, IFNA16, IFNW1, IL19, INE1, ITGAM, JAK3, KCNH4, KCNIP2, KCNJ5, KCNK13, KCNK7, KCNQ4, KDELR3, KIAA0509, KIF25, KIF25-AS1, KLHL35, KMT2D, KRT19P2, LAP3, LDB3, LFNG, LIM2,
LOC100131532, LOC440792, LY6G6E, LZTS1, MAP2K7, MAP4K1, MAPKAPK5-AS1, MARS1, MASP1, MBOAT7, MED8, MFAP3L, MGAT3, MINDY2, MLNR, MPIG6B, MRC2, MUC3A, MUC8, MYL4, MYO3A, MYOZ1, NCK1, NCOR2, NCR2,
NDOR1, NEU2, NEUROD4, NHLH1, NOS2, NOX1, NPRL3, NPVF, NT5M, NTRK1, NUDT7, OPN1SW, OPRD1, OR10C1, OR10J1, OR1F1, OR2F2, OR2J2, P2RY6, PAX4, PCDHB1, PCDHGA11, PDE6B, PDHA1, PIN1P1,
PIP5K1B, PKD1, PKD1L1-AS1, PKDREJ, PKNOX2, PLAA, PLAC1, PLSCR2, PMCHL1, POFUT2, POM121L2, POU3F3, POU6F2, PPARD, PPBPP2, PPEF1, PPIL2, PPP1R13B, PPP1R37, PPP2R5A, PRDM11, PRDM5, PRO2964, PRPH2, PRRG3,
PSG1, PSMC2, PVR, QPCTL, RAB6B, RAB9BP1, RALGAPB, RALGPS2, RAPGEF2, RAPGEF3, RFC1, RGS14, RGSL1, RHCE, RHD, RIMS2, RLBP1, RNF185, S1PR2, SCARF1, SCN8A, SEC24D, SEMA6B, SEPTIN4, SGCD,
SH2D3C, SHOX, SLC19A4P, SLC25A23, SLC25A28, SLC28A2, SLC30A5, SLC39A9, SLC45A2, SLC4A5, SLC66A3, SLC6A2, SLC6A9, SLC8A1, SLC9A3, SMAD5-AS1, SNAPC5, SP2, SPACA1, SPIN2A, SPINT3, SPR, SSX7, TAAR2, TAS2R3,
TBX4, TMEM143, TNK2, TREX2, TRIM10, TRIM15, TRIM3, TRIM46, TRPC2, UBC, ULBP1, ULK4, UQCRFS1, USP22, USP53, UTY, VSTM4, WAS, WSCD2, XYLB, ZC3H3, ZFP64, ZNF154, ZNF550, ZP2

Down-regulated or lower (300):
ABCC8, ABCD2, ABCD4, ACSBG2, ACTG1, ADAM20, ADAM3A, ADAMTS20, ADCY10, ADGRV1, ADH5, AKAP5, AKAP8, AKIRIN2-AS1, ALDOB, AMOT, ANKMY1, ANKRD10, ANKRD12, ANKRD36BP2, APC, APOBEC3G, APOF, ARL4D, ASB4,
ASIC1, ATP1B4, ATXN3L, BAHD1, BCORL1, BMP15, BMP8B, BTBD7, BTG4, BZW1, CACNG5, CADM4, CBL, CCDC102B, CCDC186, CCL25, CD300A, CDH8, CDK13, CDK5R1, CEP162, CEP164, CEP350, CEP41, CFAP43,
CLUL1, CNGA3, CORT, CPLANE1, CRH, CSNK1G1, CSPP1, CYLC1, CYLC2, CYP2A7, CYP2A7P1, CYSLTR1, DAB1, DCAF1, DCAKD, DDR1-DT, DGCR11, DMC1, DMRT1, DNAJC28, DTNB, EDA, ELAC1, ELMO3, ERC2-IT1,
ETV2, F12, FAM182B, FAM224A, FCF1, FLJ21369, FLT3LG, GABRA3, GAPDH, GIPR, GJA8, GLI2, GLRA2, GNAT3, GNL3LP1, GP5, GPATCH8, GPR132, GPR135, GRM7, GRM8, GSN-AS1, GSTA3, H1-1, HCG9,
HIF1AN, HNRNPA2B1, HNRNPA3P1, HOXD9, HRH4, HS3ST3B1, HSPA1L, HTR6, HTR7P1, HUNK, IFNA5, IFT38, IFT54, IGHV5-78, IKZF3, IL18R1, IPO9, KCNA2, KCNA6, KDM8, KIR3DX1, KLF12, KLRC4, KNL1, KPTN,
KRT3, KRT84, KRTAP4-7, LAMA4, LAMB4, LDHAL6B, LILRP2, LINC00837, LINC01711, LINC01963, LOC100130331, LOC100287483, LOC100505960, LOC51145, LOC57399, LOC729799, LPCAT3, LRIT1, LRRC14, MAK, MCF2, MCF2L2, MCMBP, MED27, METAP2,
MMP16, MORC1, MTF1, MTMR8, MTNR1A, MYH15, MYT1, N4BP2L1, NAA35, NAG18, NASP, NIN, NOS1, NPHP4, NRF1, OPRM1, OR1A1, OR2H2, P2RY10, PAPOLG, PARP11, PART1, PCDH11X, PCDH11Y, PCDHA2,
PCNX2, PDX1, PEAK1, PFKFB4, PGAP1, PGGT1B, PHF8, PLA2G2F, PLA2R1, PLAAT2, PMS2P4, PNLIPRP1, POLH, POU2F1, POU3F4, PPIA, PPIAL4A, PPP4R3B, PRELID3A, PREX2, PRKAA2, PRKG2, PRPS1L1, PRR3, PSMD9,
PTGER3, PYGO1, QSER1, RAB3IL1, RABEP1, RACK1, RAD21L1, RASSF8, RBMXL2, REL, RFX3, RGS6, RO60, ROM1, RPGRIP1, RPL13A, RPL18, RPL24, RPL3, RPL7, RPS2P45, SAFB, SCTR, SEMA3D, SGSH,
SHISAL1, SHPK, SIRPB1, SIRT6, SLC18A1, SLC22A13, SLC25A5, SLC4A7, SLC66A1, SLC9A5, SLC9A7, SLCO1A2, SMG7-AS1, SNTB2, SNW1, SPATA31C2, SPHK2, STAMBPL1, SYCE1L, SYCP1, TAS2R10, TAS2R7, TAT, TBR1, TEX10,
THAP11, THAP3, THNSL1, TMCO1, TMEM53, TMPRSS15, TNKS, TNNI3K, TNP2, TP53TG5, TPT1, TRAPPC8, TRMT9B, TRPC1, TRPC7, TRPV1, TSBP1, TSPY1, TSSK1B, TUBA1B, UBQLN3, UCP1, UNC93A, USP34, VENTXP1,
VHL, VPS13A, VRK3, WASHC5, ZFP2, ZFP37, ZFR2, ZHX3, ZIC4, ZKSCAN4, ZNF132, ZNF135, ZNF155, ZNF174, ZNF197, ZNF204P, ZNF207, ZNF236, ZNF250, ZNF286A, ZNF324, ZNF529, ZNF79, ZSCAN5A, ZSWIM1
